Set: BRD-K39328339
Species: Homo sapiens
Database: Harmonizome dataset LINCS L1000 CMAP Chemical Perturbation Consensus Signatures
Set type: small molecule perturbation
Association: gene-small molecule associations by differential expression of gene following small molecule perturbation
Measurement: gene expression by L1000 assay

Increased expression (164):
TNFAIP2, GLS, SLC25A32, UBE2K, ACTR3, MAP4K5, IL1A, SOS2, ARF6, TGFB1I1, AGPAT5, NAMPT, METRN, UBASH3A, PHLDA1, MRPL3, SKIC3, S100A6, TRIO, GNG10, TM4SF1, ALDH1A3, ABCE1, TNFRSF12A, NEDD4,
MINDY3, GSDME, DUSP6, FUBP3, ARHGAP29, ATP11B, DPYD, PLK2, SEPTIN10, B3GALNT1, ELK3, RAP1A, SH3YL1, NCKAP1, GNG12, MYL12B, SYNJ2, PPP4R1, TMED7, CSN2, STAT1, DKK1, PAM, CTBS, CTNNAL1,
MYL12A, AKT3, DUSP5, FJX1, HIF1A, UBE2N, ENOPH1, RTN4, MLLT11, ARF4, NEAT1, KCNK1, LIMS1, LYPLA1, TPM1, TUSC3, SEH1L, AFDN-DT, GRSF1, SPRY4, CHM, DIMT1, HMGN4, FANCL, MGAT2,
SMAD2, TMEM106B, YAP1, VAPA, TRMT61B, STK38L, CDC42EP3, PMS1, OSMR, CDK17, SMYD2, NTAQ1, CHMP3, MTMR2, CAPZA1, SLC35F2, CNKSR1, CNOT7, UBE2E1, PPM1B, NEDD9, EGR1, ARFIP1, ARSJ, TMX1,
SERPINE1, ANXA3, FOSL1, REXO2, WWTR1, RNF170, GLOD4, KLF10, ADSS2, PTPN12, SLC25A46, IGF1R, MAP4K3, NXN, HPRT1, CRIM1, KRT38, ATF1, ACADM, UGGT2, AP5M1, YIPF4, PPP1CB, NECTIN3, SPIN1,
ITGA4, CCDC90B, FSTL1, NARS1, SNAI2, ZBED2, DNAAF2, SLC6A4, B4GALT6, CAV2, CEP83, GSAP, RIOX2, HDGFL3, DOCK5, TFPI2, PICALM, OXSR1, SMAD4, BCL2A1, VCAM1, L2HGDH, RCBTB1, PTPN14, EPB41L4B,
SLC25A37, AXL, RAD21, ACTR2, HAS2, PTER, FZD6, RAB28, EXT1, PHLDA2, SENP7, SGCE, PDGFA, IL15

Decreased expression (261):
BAZ1B, EIF3K, GPI, PSMC4, CS, MKI67, FKBP4, SPAG5, ESPL1, MYBL2, HCFC1, GPATCH1, RBM42, ORC1, SNRPA, CEP131, CDC25A, MLEC, ADRM1, TRANK1, OLFM1, SUGP1, CDK12, TPX2, TBC1D2B,
NCAPH, ZBTB39, PEX2, SRRT, SCNM1, TRIM28, PSMB3, KMT2A, CLSTN1, SIRT6, PRPF6, USH1C, AATF, TNNI3, DDX27, ACOT7, SUPT5H, SNF8, DENND1C, GID8, RBM14, CDK5RAP2, KMT2B, PLK1, CSK,
INPP5J, HOXC11, NXF2, TROAP, ZNF16, RANBP3, NSF, HAUS5, PPIG, PPIP5K1, COX6B1, THOC5, AQP1, PSMD3, VCP, ARHGEF4, EIF4A3, TTC39A, TRPM4, ZNF335, DDX24, CYFIP2, TUBB3, PRRC2B, CRKL,
SNRNP200, PIP4K2B, CNP, DAXX, TYW1, PSMD4, LANCL2, CCT3, PLAG1, APOL2, C1orf35, PLA2G2D, TRIM21, MGAT1, WASF2, EIF2B5, MRNIP, AAAS, SNX11, NPLOC4, PI4KA, ZNF446, CDT1, SPC25, XRCC1,
SNRNP25, S100B, IL16, NFRKB, SOD1, BSCL2, DNM1, DCTN1, NT5DC2, APMAP, RPS9, COASY, ZNF408, NCAPD2, CENPA, ZFP36L2, PPP1R7, B4GAT1, MNX1, ZC3H3, SPP1, ILRUN, HJURP, AUP1, PAFAH1B3,
ABHD4, ZBTB14, PSMD1, MAP4K1, NHERF1, KDM1A, ZNF384, USP11, ALDOC, NOL9, SFXN1, UBAP2L, ZNF467, HSPB1, TARBP2, SLC61A1, PSMD2, POR, PIM2, PRR13, ANKZF1, YIPF1, ATP6V0E2, LIG1, HIC2,
FURIN, ECHS1, FANCC, SLC26A10P, ATG13, PRCC, PRPF8, BAG6, CSTF2, RPA2, TOP3B, REEP2, BCL9, MAP1A, CXXC1, MLNR, UNC119B, COG4, PPP6R3, MDC1, DCTN2, IL10RA, CRELD1, GPS1, FOCAD,
PASK, GNAO1, ZNF528, ACVR1B, SON, NELL2, ESYT1, PSMC1, NCAPG, MED1, ADRA2A, DDX23, CDK5RAP1, ZNF552, KLHL18, AURKB, NDUFS3, DDX56, ZBTB40, ZBTB5, PREB, CCHCR1, LINC00623, EEF2, KIF18A,
WDR62, ETHE1, PODXL2, SCAMP3, DHX16, ZNF280A, LMAN2, TOMM40, CSF1R, GGNBP2, SLC67A2, POLDIP3, IGFLR1, NDUFB11, CENPO, BMP7, CWC25, SART1, CDCA8, IK, DCXR, SPINK4, ATP9A, STMN1, AAR2,
DIDO1, CNOT1, CDK11A, BIRC5, KIF22, HARS1, UBN1, TUFM, H2BC9, MED9, ETFB, LMAN2L, ZC3HAV1, CHERP, CTDP1, ZNF671, GNRHR, GINS3, NUDC, IP6K2, RPS26, NUP188, ERAL1, UBE4B, TRIM27,
HUWE1, QRICH1, FTSJ3, OGFR, SLC6A16, PKMYT1, TBCD, NALF2, P4HB, TRNAU1AP, ZFY
